Organism: Homo sapiens
Source: Harmonizome dataset LINCS L1000 CMAP Signatures of Differentially Expressed Genes for Small Molecules
Set type: small molecule perturbation
Association: gene-small molecule associations by differential expression of gene following small molecule perturbation
Measurement: gene expression by L1000 assay

Increased expression (165):
1060P11.3, ABAT, ACKR3, ACSF2, ADH1C, ADIRF, AKR1C3, AMACR, ANKRA2, ANPEP, ANXA4, ARMCX1, ASAH1, BAZ2B, BDH2, BEX4, BNIP3L, C1RL, CALCOCO1, CAT, CBLB, CCN3, CCNG2, CDH17, CDKN1C,
CEBPA, CFB, CLIC5, CMAHP, CTSA, CTSB, CYP4B1, DDAH2, DDX17, DECR1, EFHC1, EFNA1, EMX2, ERBB2, ERBB3, FABP3, FAM13A, FBN2, FGFR2, FMO5, FOSL2, FOXO3, FOXO4, FUCA1, GLUL,
GOLPH3L, GSN, GULP1, H2AC6, H2BC5, HBP1, HEPH, HEY1, HLA-DQA1, HLA-E, HMGCL, HMOX1, IDH1, IFI27, IFI6, IL1R1, ITM2C, KCNMA1, KDM3A, KLHL24, KRT20, LAMP2, LCN2, LIMK2, LXN,
LZTFL1, MAF, MAN1A1, MFAP5, MICALL1, MME, MRTFB, MT1F, MTMR11, MVP, MXI1, N4BP2L2, NCOA2, NEU1, NUPR1, ORAI3, PBLD, PBXIP1, PCK1, PDCD4, PDZK1IP1, PHYH, PIK3C2B, PIK3IP1, PIK3R1,
PIK3R3, PLEKHA5, PROM1, PROS1, PRR15L, PSAP, PSMB8, PTGER4, PTPRK, QPRT, RAB29, RAB31, RAMP1, RARRES1, RB1CC1, REEP1, REG1A, RIPOR2, RPS4Y1, RSRP1, SAT1, SCNN1A, SCPEP1, SELENBP1, SELENOP,
SEMA3C, SEMA6A, SESN1, SH3BGRL, SH3YL1, SLC15A2, SLC26A3, SLC34A2, SLC35E2B, SLC44A4, SLC4A4, SLC67A1, SOX4, ST6GALNAC2, SULT1A1, SYF2, TMC5, TMEM59, TMT1A, TNFSF10, TOB1, TP53I3, TP53TG1, TPP1, TRIM2,
TSC22D3, TSPAN31, TST, TTC39A, TWIST1, UCP2, VAT1, VEGFA, VIM, WBP1L, WDR19, WDR45, WIPI1, YPEL5, ZSWIM8

Decreased expression (173):
ABCE1, AGPAT5, AMD1, ANP32E, ASF1B, ASNS, ATAD2, AURKA, BIRC5, BMAL2, BOP1, BYSL, C1QBP, CCDC86, CCNA2, CCNB1, CDC20, CDC25A, CDC45, CDC6, CDCA4, CDK1, CDKN3, CENPA, CENPN,
CENPU, CEP55, CHEK1, CHEK2, CIT, CSE1L, CTNNAL1, CTPS1, DBF4, DDX21, DHFR, DKC1, DKK1, DLGAP5, DPH2, DSCC1, DTL, DUSP6, ECT2, EIF1AX, ELOVL6, ENO1, EREG, EXO1, FABP5,
FAM216A, FEN1, FJX1, FOSL1, FST, GAL, GEMIN4, GINS1, GINS2, GRWD1, GTPBP4, H2AX, HJURP, HMGB2, HNRNPAB, HPRT1, HSP90AB1, HSPA8, HSPD1, IARS1, ICAM2, IER3, IFRD2, IGL, INPP1,
ITGB5, KIF18B, KPNA2, LMNB1, LMNB2, LOXL1, LTF, MAD2L1, MCM10, MCM2, MCM3, MCM4, MCM5, MCM6, MCM7, MELK, MKI67, MRPS2, MRTO4, MTCL1, MYBL2, MYC, NAT10, NME1, NOLC1,
NOP16, NOP56, NPM3, ODC1, OIP5, PA2G4, PAICS, PBK, PCLAF, PCNA, PDSS1, PFAS, PFKP, PHLDA1, PHLDA2, PLK1, PNP, POLD2, POLE2, POLR1G, PPAT, PPIF, PRC1, PRMT1, PRMT5,
PRPS1, PSAT1, PTGS2, PUM3, PUS7, PYCR1, RACGAP1, RAD51, RAN, RANBP1, RFC2, RFC3, RFC5, RRM1, RRM2, RRP15, RRS1, SEH1L, SERPINE2, SFN, SHCBP1, SKP2, SLC16A3, SLC7A1, SNRPD1,
SPC25, SRM, SUV39H1, SYNCRIP, TACC3, TACSTD2, TIPIN, TK1, TM4SF1, TMPO, TMX2, TNFRSF21, TOP2A, TPX2, TRIP13, TSR1, TYMS, UBE2C, UBE2S, UCK2, VRK1, YKT6, ZWINT

Gene list: BRD-K88378636_withaferin-a_HT29_24_h_0.04_um
